Gene set: CPC006 A549 24H-pp-110-22.2
Species: Homo sapiens
Database: Enrichr library LINCS L1000 Chem Pert
Set type: genes differentially expressed after treatment with a drug or compound
Resource: https://clue.io/

Up-regulated or higher (92):
AAMDC, ADAMTS8, ADD3, AGER, ALG12, ALPK1, AMDHD2, ANK1, AOX1, APRT, ARHGAP19, ARHGAP22, ARHGEF17, ARMC6, ASPN, ATP6V0C, ATP6V0E1, BMAL1, BTF3P11, BTN3A2, C2CD2L, CA3, CACNA1G, CAPZB, CASP6,
CAV2, CBX4, CD4, CD40, CHRNG, COMMD4, COPS8, CRTC1, CSNK1A1, CUL5, CYLD, CYP2A7P1, CYTH1, DENR, DNAH6, DPT, DPYSL4, DTX2, EI24, EPRS1, EXT2, FBXO11, FDFT1, FFAR2, FRZB,
FUBP1, GAR1, GGCX, GNG5, GPR161, GTF2H2B, GTF3C1, HERC5, HEXB, HUS1, ID2, IFNGR1, IFNW1, IFT81, IL12A, IL16, IL17RC, JAG2, KBTBD11, MAPKBP1, MAPRE3, MNAT1, MPP3, NOL3, NPHP4,
NPRL3, NR4A3, P4HA2, PPP1CA, PROS1, RAC2, RASGRF1, RELB, SLC25A46, SLC27A3, SRSF11, TAX1BP1, TCTA, TP53BP1, UBQLN2, USP14, WSB1

Down-regulated or lower (89):
- ACOT13 (acyl-CoA thioesterase 13)
- ACTA1 (actin alpha 1, skeletal muscle)
- ACTB (actin beta)
- ADAM5 (ADAM metallopeptidase domain 5 (pseudogene))
- ADCY2 (adenylate cyclase 2)
- AGRN (agrin)
- ALAD (aminolevulinate dehydratase)
- ALOX12 (arachidonate 12-lipoxygenase, 12S type)
- ALOX12B (arachidonate 12-lipoxygenase, 12R type)
- AMBRA1 (autophagy and beclin 1 regulator 1)
- AMH (anti-Mullerian hormone)
- ANKRD36BP2 (ankyrin repeat domain 36B pseudogene 2)
- ANXA5 (annexin A5)
- APAF1 (apoptotic peptidase activating factor 1)
- APOOL (apolipoprotein O like)
- ARHGDIB (Rho GDP dissociation inhibitor beta)
- ARL1 (ARF like GTPase 1)
- ARL4C (ARF like GTPase 4C)
- ARMC8 (armadillo repeat containing 8)
- ASB1 (ankyrin repeat and SOCS box containing 1)
- ASS1 (argininosuccinate synthase 1)
- ATP6V1D (ATPase H+ transporting V1 subunit D)
- ATP8B4 (ATPase phospholipid transporting 8B4 (putative))
- BABAM2 (BRISC and BRCA1 A complex member 2)
- BAD (BCL2 associated agonist of cell death)
- BDH2 (3-hydroxybutyrate dehydrogenase 2)
- BOP1 (BOP1 ribosomal biogenesis factor)
- CA5BP1 (carbonic anhydrase 5B pseudogene 1)
- CADM4 (cell adhesion molecule 4)
- CALU (calumenin)
- CD47 (CD47 molecule)
- CD86 (CD86 molecule)
- CDK10 (cyclin dependent kinase 10)
- CDKL5 (cyclin dependent kinase like 5)
- CDKN2A (cyclin dependent kinase inhibitor 2A)
- CEACAM21 (CEA cell adhesion molecule 21)
- CES3 (carboxylesterase 3)
- CIAO3 (cytosolic iron-sulfur assembly component 3)
- COL5A1 (collagen type V alpha 1 chain)
- CREBL2 (cAMP responsive element binding protein like 2)
- CTNND1 (catenin delta 1)
- CYP2D6 (cytochrome P450 family 2 subfamily D member 6 (gene/pseudogene))
- DAXX (death domain associated protein)
- DBN1 (drebrin 1)
- DEGS1 (delta 4-desaturase, sphingolipid 1)
- DNAJC1 (DnaJ heat shock protein family (Hsp40) member C1)
- DTNB (dystrobrevin beta)
- DUSP3 (dual specificity phosphatase 3)
- EED (embryonic ectoderm development)
- EGFR (epidermal growth factor receptor)
- ELMO1 (engulfment and cell motility 1)
- ESRRA (estrogen related receptor alpha)
- EXOC2 (exocyst complex component 2)
- FAM215A (family with sequence similarity 215 member A)
- FERMT2 (FERM domain containing kindlin 2)
- FKBP15 (FKBP prolyl isomerase family member 15)
- FOLH1 (folate hydrolase 1)
- FRAT1 (FRAT regulator of Wnt signaling pathway 1)
- FRAT2 (FRAT regulator of Wnt signaling pathway 2)
- GABRG2 (gamma-aminobutyric acid type A receptor subunit gamma2)
- GFI1B (growth factor independent 1B transcriptional repressor)
- GGA2 (golgi associated, gamma adaptin ear containing, ARF binding protein 2)
- GGTLC2 (gamma-glutamyltransferase light chain 2)
- GNAS (GNAS complex locus)
- GNB3 (G protein subunit beta 3)
- GPX7 (glutathione peroxidase 7)
- GUCY1A2 (guanylate cyclase 1 soluble subunit alpha 2)
- H2AC8 (H2A clustered histone 8)
- H2BC5 (H2B clustered histone 5)
- HAGH (hydroxyacylglutathione hydrolase)
- HROB (homologous recombination factor with OB-fold)
- HYOU1 (hypoxia up-regulated 1)
- KERA (keratocan)
- LAGE3 (L antigen family member 3)
- MIIP (migration and invasion inhibitory protein)
- MYL9 (myosin light chain 9)
- NENF (neudesin neurotrophic factor)
- PAFAH1B3 (platelet activating factor acetylhydrolase 1b catalytic subunit 3)
- PTPRC (protein tyrosine phosphatase receptor type C)
- PTPRF (protein tyrosine phosphatase receptor type F)
- RPN1 (ribophorin I)
- SACK1E (scaffolding CK1 anchoring protein E)
- SH3BP5 (SH3 domain binding protein 5)
- SLC5A6 (solute carrier family 5 member 6)
- SSBP2 (single stranded DNA binding protein 2)
- STAT5B (signal transducer and activator of transcription 5B)
- TEDC2 (tubulin epsilon and delta complex 2)
- TFDP1 (transcription factor Dp-1)
- TIMM17B (translocase of inner mitochondrial membrane 17B)
